RGD
Homo sapiens, PTMsigDB

Category: sites that change under a treatment, curated by PhosphoSitePlus

Proteins with sites that go up (4):
- ITGB3 (integrin subunit beta 3): Y773 up; PMID 12359711, 15699036, 15695828
- MAPK1 (mitogen-activated protein kinase 1): T185 up; Y187 up; PMID 12909616, 10958798
- PTK2 (protein tyrosine kinase 2): Y397 up; PMID 12909616, 10958798
- MAPK3 (mitogen-activated protein kinase 3): T202 up; Y204 up; PMID 12909616, 10958798
